Set: EGFR CPC017 NPC 24H:BRD-K34533029-001-01-0:10
Species: Homo sapiens
Database: KEA3, L1000FWD kinase drug targets library
Content: genes that change under drugs that target the kinase (L1000)

Genes (427):
NRIP1, HSPD1, NCK2, PITPNC1, LIN28A, TXNDC9, AP2B1, TNFRSF21, OSBPL8, MYH11, MAGEA6, ABHD3, SAP30, PLAGL1, C7, P4HA1, MARCKSL1, COL1A2, TUBB2B, CKB, FAM117A, GDF15, RIPOR2, RPL38, FASTKD5,
ARHGDIB, AQP4, IFITM1, SPART, UCP2, SLC38A10, PGAM1, TKT, CD163, H4C3, GOLT1B, NEFL, XBP1, PMP2, AQP1, ST6GAL1, HELLS, CKS2, STC1, KIF5C, CHI3L1, GNB5, SFRP1, SIK1, SCG5,
RPF1, EFHD1, LPL, TMT1A, BGN, SLC20A1, HMGCS2, FXYD3, CD44, SUPV3L1, MAN1A1, IL6, DPYSL3, ACAT2, CAPN1, DDIT4, SEPTIN11, ME2, HLA-E, CTSS, DICER1, YWHAE, CDC20, BIRC5, EIF1,
DARS1, IGFBP5, GPM6A, LMNB1, VKORC1, RGS1, CCN2, VDAC1, LTF, APOD, PI3, LEPR, SRI, MMP3, TFPI, CDH2, LPAR6, CHEK1, LTB, GSTZ1, NFASC, PRSS21, SLC26A2, TGFB1I1, GPD1L,
TCEA2, ODC1, SCGB1A1, NEU1, VSIG4, BNIP3L, ZNF652, UBE3C, DSP, MAGEA3, RAD23A, SERPINB1, C3, IER2, CDK7, CDH11, FUT8, COTL1, CDK9, KRAS, PTGS2, BTBD3, AOX1, SELENOP, STK26,
ACSL3, TPM2, PFKP, CRNN, FGF13, CXCL14, RAD23B, IRS2, E2F3, YBX1, SC5D, CEP55, ST6GALNAC4, SORT1, EGR1, PROM1, CTSE, FAM30A, UBE2S, NTRK2, SDC2, CRK, TSPAN6, SCAMP1, CDKN1B,
RPS11, VBP1, EMX2, HLA-DQB1, ITGB1BP1, CD93, PDE8B, C1QA, LYZ, EXOC7, SLC6A8, TSPAN7, HLA-DMA, ZNF292, AMACR, PDZK1IP1, WASHC4, KRT18, POSTN, REG3A, TENT5A, NFKBIB, MCAM, PTHLH, LGALS8,
CSGALNACT1, GATA6, HCAR3, RAC2, SOX9, MAOB, CCN1, CLIC3, ANO1, NAT1, MICAL2, BAX, TOX3, SFTPB, VAPB, CD164, S100A7, PLK1, LAMP2, PPIF, FABP5, EIF5, TEAD1, LMO2, REG1A,
DCXR, UBE2M, PSME3, SLC16A4, DMXL1, RCAN1, NEK2, C1QB, ADH1B, FOLR1, ITM2A, C2CD5, GATM, CTH, FABP4, DLD, MMP7, AZGP1, BAD, CDC42, SH3BGRL, MBNL1, HSPB8, DLST, SYNGR1,
TPM1, ESYT1, CERS6, ATP6V0E1, RDH11, GFAP, PDE2A, XK, PDIA3, REG1B, IL20RA, GRWD1, GPR137B, TBC1D31, CPM, SCRN1, BNIP3, SLC1A1, GLRB, HES1, SLC15A2, EEF1A2, SLC26A3, TMX4, ASAP2,
QPCT, NRIP3, TMEFF1, MSRB2, SERINC5, ANPEP, LRRC15, HIRA, GATC, BCAR3, TFF1, PLLP, CYP1B1, FGFR2, FPGS, EIF2S3, CDC25B, YPEL5, NT5DC2, DDX3Y, SEC22B, CYFIP1, GPR143, ALOX5AP, SLC12A2,
MRS2, F3, PODXL, RAPGEF5, MMP9, MAGED1, MAGEA12, PRKAG2, GPX3, EMP1, CYFIP2, JAG1, PAPPA, ICAM1, SAP18, RFTN1, MME, TPD52L1, FGFR1, SLC67A1, PON2, SFTPD, MXRA7, SDC4, NPIPB3,
AK1, HGD, CYP4B1, CISD1, TMEM97, COL3A1, TGOLN2, LRRC17, ARHGAP45, LCN2, RRAGD, GRIA2, ADAMTS5, COL18A1, RBMS1, EGFL6, IL1R2, CEBPB, ASPN, NUCKS1, UAP1, AHNAK, CTSZ, CSRP1, MAPKAPK5,
NANOG, CLU, ARG2, TGFBR3, MARCKS, TMEM106B, GULP1, IGFBP7, PTN, ENG, POLD4, NDRG2, DEGS1, HBB, DNMT3B, GAS1, NT5C2, SLC38A2, PPP1R14B, FABP1, PTGS1, COL8A2, SLPI, MEIS2, GLS,
FKBP11, NCOA2, KIF14, ERBB3, HNRNPD, SLC16A7, ASCC3, CRYAB, HOPX, PHF20, HMOX1, SET, MCFD2, LAMP3, ENO1, WWOX, SLCO2B1, CD24, SFRP4, FARSA, MBD2, SEMA6A, TM4SF1, RAB31, ANXA6,
TRAM1, PPL, SESN1, SLC2A3, PBK, GPC4, PTGDS, PELI1, FXYD2, FAM107A, ITPRID2, LXN, KCTD5, HCCS, CSF2RB, DIPK1A, TRBC1, DEFA5, TAGLN, ZMYND8, ACP3, STEAP3, RRS1, MALL, EGF,
BIRC3, TM7SF2, PSPH, PLXNA2, VEGFA, MYCBP, CDKN1A, MXRA5, PLTP, MS4A4A, CDH6, RBM34, TRIM14, TNPO3, A2M, INSIG1, MSLN, CA12, DEFB4A, JMJD1C, SVIL, PPP1R13B, GADD45B, CHSY1, ARMCX1,
VCAN, GABARAPL1
